Organism: Homo sapiens
Source: Enrichr library LINCS L1000 Chem Pert
Set type: genes differentially expressed after treatment with a drug or compound
Resource: https://clue.io/

Up-regulated or higher (89):
ACTG1 ADH5 AKAP8L AKAP9 AKIRIN2-AS1 AKR1A1 ALOX5AP ANK2 ANKRA2 AP2S1 ATP6V0A1 ATP8B2 BCR C5 CACNA1I CAPRIN1 CAST CCDC144A CCND2 CD44 CEP104 CEP68 CEP97 CLOCK CLU
COX7A2 COX7B CTSZ DICER1 DTL DTNA EDEM3 EI24 ENSA EPHX2 ERLIN1 FAM149B1 HAUS5 HHLA1 HNF4G HSP90B1 IFT122 IGFBP1 INVS IPPK KAT8 KDM4A KIF5C KLK13 KLK8
L1CAM LOX LPGAT1 MIA2 MPP3 MVB12B NALF1 NFKBIA NPR2 NQO2 NR0B1 NR0B2 PACC1 PHGDH PKP3 PLSCR2 PMAIP1 PPP1R14B PRKCI PRPF18 PRR14 PTK2B PTPN21 RFX1 RNF34
SH3BP5 SLC25A13 SLC27A3 SLC29A1 SMARCD2 SYNGR3 TAPBPL TBC1D1 TCF12 TMEM97 UBE2C UBQLN2 WSB1 ZNF586

Down-regulated or lower (40):
AKR1C1, ALPP, AP3S2, B4GALT1, BEX4, CASP2, CBX8, CCDC33, CCDC40, CCHCR1, CCP110, CDC34, CHD3, CHIC2, COASY, COG7, CPEB1, CSTF1, CUL5, CYP4A11, DCP1A, DIAPH2-AS1, DSP, ELK1, ELK4,
FKBP4, GATA2, GGCX, GLP1R, HACD3, IQGAP1, KDM5A, LINC01565, PAK6, RAP1GAP, SESN1, SLC25A14, SMNDC1, STAT5B, UBR7

Set: CPC006 CL34 6H-ct-200783-10.0
